Organism: Homo sapiens
Source: Enrichr library LINCS L1000 Chem Pert Consensus Sigs
Set type: genes differentially expressed after treatment with a drug or compound
Resource: https://maayanlab.cloud/sigcom-lincs/#/Download

Up-regulated or higher (245):
RPS5, MDH1, GABARAPL1, PXDC1, HPCAL1, CLCA1, HSPB1, OAT, CD151, VRK3, PERP, STAP2, TOX, E2F2, CYBRD1, RBM47, WIF1, HLA-DPA1, PIPOX, MAP7, SELENBP1, CD200, ETHE1, AOC1, ADAMDEC1,
ATOX1, DLD, ST14, PSMF1, ACVR1B, SPINT2, CA2, CD52, MAP2K5, TMEM176A, ADH1C, UGT2B17, PPFIBP2, POLR2I, ANPEP, LAP3, TM9SF3, ITGB1BP1, NPDC1, CAMK2N1, TFF1, AKR1A1, ESD, ASH2L, HPN,
HMGA1, ACOX2, PFKL, SIGIRR, AP2M1, GTPBP8, TFDP2, HPRT1, CHPT1, KRT5, CYP3A5, GALNT6, EGF, AZGP1, FSD1, GPX3, MPP1, CXCL2, SDC4, SLC1A1, CALML3, CD74, SLC17A9, FXYD5, IFITM1,
PSMD10, HLA-DPB1, SLC44A4, HMGCL, SRD5A1, CAPNS1, LTF, SPINK2, SMARCD2, EPB41L4B, EHHADH, MREG, PIP, ATF3, ACP5, UGP2, DNASE1L3, JCHAIN, GPER1, TSPAN8, CRYM, COBLL1, CLDN7, FAM171A1, MMP9,
DYRK4, OARD1, PCP4, LRBA, NBAS, EPCAM, CPB1, PEPD, KLK5, LSS, DNTT, MGAM, DCXR, SLC27A5, MRPL23, SLC26A3, LGALS2, RETREG1, KDM3A, ZDHHC4, RGS2, PRSS21, LGALS4, KMO, QDPR,
DUSP2, ALDOB, CYP3A4, HLA-DRA, LTA4H, TPD52L1, ACAT2, CA12, FOLR1, MRPL40, SLC25A1, EPHX2, JUNB, RARRES1, MYB, IQGAP2, SLIT2, CD40, MSMO1, UCHL1, SLC37A4, PLAC8, MUC2, VNN1, DERA,
GRWD1, INSIG2, ICA1, KRT15, CYP27A1, DPYS, IFRD2, HAMP, PCSK1N, EFNA1, B3GNT2, RRAGD, ARMCX2, PBLD, TRAPPC3, RAB25, SMCO4, CREB1, NES, MLF1, MSRB2, ACTN1, IGFBP1, HMGCS2, DNAJB6,
NPY, UQCRFS1, DCK, LY75, POLR2L, SLC7A8, MFAP2, SLC17A2, EMX2, PDLIM4, GCA, GSTP1, ATP8A1, ACSL4, BCL2A1, SLC67A1, PRSS8, BIRC5, JUP, GRAMD1C, ZG16, QPCT, AK4, IGFBP2, KLK11,
ACAA2, CRYL1, VSIG4, SCG5, CPVL, CHN2, TSPO, NUPR1, IL2RG, FABP1, CXCL12, NAPA, MGAT4B, SGK1, WFDC2, REG1B, LYL1, PRMT1, PCK1, SMAD1, CES2, CYP2C9, NRCAM, CREBL2, PER3,
HMG20B, TUBA1A, FCGBP, CXCL9, CD34, CCND2, COX6B1, BEX4, SNX11, UGT2B15, FGGY, ECHS1, SORBS2, DSP, UGT2B28, POLR2E, CYP4F3, LPIN1, ERAP2, FBN2

Down-regulated or lower (248):
COL21A1, PPP1R13B, QKI, NOTCH2NLA, NBPF10, LRP8, KDM5D, KRT2, SERPINB4, ORM1, S100A2, IGFBP4, ANKRD11, NFATC3, CYP26B1, UPK1B, RAB11FIP1, CDKN1B, THBD, ANXA5, NOD2, PFDN4, POLR2K, ZMPSTE24, APBB2,
BAZ1A, GCNT1, GLG1, ECPAS, MAP4K4, ITPRID2, PIR, PRRC2C, CPM, TGFBR2, BRD2, IL10RA, S100P, TAOK3, PTPRZ1, MOB4, SEC62, COL15A1, MPPED2, GPM6B, ADCY1, CLDND1, RBM26, MDN1, PMP2,
RNF38, EAPP, MOCOS, CRIP1, NTRK2, HBB, ADAR, NAA15, DCLK1, HSPA9, ENTPD4, CNIH4, MAP3K9, CCN3, CELSR1, EEF1A2, RBM6, INPP4B, TGFBR3, TNFAIP6, PPP2R5E, TMEM47, ZNF532, PPP4R3A, USP9Y,
BICD2, XPO7, PF4, ARHGAP5, CTTN, COL5A2, TNS3, NAP1L3, IDE, CAPN2, GMPS, SERPINH1, BPHL, GOLM1, MMP11, GJA1, HOXC10, SLC39A6, EGFL6, PHLDA1, PPP3CA, NPIPB3, AIM2, DDX3Y, TUBB2B,
BRD4, B4GALT1, CREB3L2, NOTCH2, COL3A1, GDF15, NR4A2, PPBP, TUBB2A, WSB1, ITGAV, CLTA, METRN, ARID4B, STIP1, IFT25, LSAMP, LRRFIP1, EPHX3, FAM120A, GATM, WWC3, DDX21, PLN, EMP2,
UCK2, CACYBP, OSMR, APOD, LTBP1, CCNB1, VAMP1, CNN3, BEX1, THAP11, RIOX2, MYBL1, AMIGO2, FBXW12, PLAAT3, FLG, FANCG, ECM2, TGFBI, COL9A2, ENDOD1, AHNAK, PTCH1, BAG2, CHD7,
ADAT1, PCSK2, JAG1, RBM34, LAMP5, SPINK1, PSAT1, PTPRG, HS3ST1, MFHAS1, GRIA2, DUSP7, ATP1A2, HOXC6, SLC30A1, CFD, ADAM10, PPFIA1, HSPB8, AQP3, SQOR, ATP2B4, EIF1AY, GREB1, PCSK5,
ARF6, RELB, INPP4A, FNDC3B, CDC20, RTN2, HEATR1, CYP4B1, GRIK2, UCP2, LRRC37A3, LPCAT1, ZIC1, ARHGEF6, TUBG1, MMD, ADCY7, CST1, LPP, ZC3HAV1, F3, ACLY, ESYT1, FRZB, USP7,
XYLT1, HSPA1A, SGPL1, HSP90AA1, ZBTB18, COL11A1, BANK1, LAMC1, ENAH, RGS16, DNAJA3, FILIP1L, SLC20A1, CCN1, SPOP, CST6, SPP1, MID1IP1, MATN2, XAF1, COTL1, RRS1, TBL1XR1, HACD2, MELK,
SERINC5, SLC35G2, S100B, CADM3, SFRP4, GAREM1, GZMA, GNLY, AKR1C1, COL14A1, THOC2, HMGB3, TPPP3, ZNF721, TAOK1, GPX7, CCDC86, RET, ANK2, SDC3, SETBP1, IFI6, PTGER3

Gene set: Darifenacin
